Organism: Mus musculus
Source: Enrichr library SysMyo Muscle Gene Sets
Set type: genes differentially expressed in disease samples or models against controls
Resource: http://sys-myo.rhcloud.com/

Down-regulated or lower (70):
AC151712.4 Acadm Acot13 Acsl1 Acss1 Acyp1 Adk Amz2 Ank Aqp1 Aqp4 Atp1a1 Ca8 Cab39 Cat Ces1d Chpt1 Ckmt2 Clip4 Cmbl Coq9 Cxcl12 Decr1 DYNLT1 Ech1
Egln1 Enpp2 Ephx2 Etfdh Ethe1 Fabp3 Gstm5 Hsdl2 Inmt Ivns1abp Laptm4b Ldhb Lpl Mcee Mfn1 Mgst1 Mgst3 Mrpl16 MRPL34SUCLG1 Nampt Ndufa8 Ndufaf4 Nr1d2 Phpt1 Phyh
Pkia Pla2g12a Plbd1 Pptc7 Prxl2a Pstk Rangrf Rhou Cd36 Sdha Slc38a2 Tbx15 Timm8b Tnks2 Twf2 Ugp2 Usp15 Vamp5 Vegfa Xrcc5

Set: MGS29 Murine hindlimb age112d mdx v ctl PMID 12874102
Study: PMID:12874102
